# CPC006 A375 6H-bo2 (inhibits rad51)-40.0

Organism: Homo sapiens
Source: Enrichr library LINCS L1000 Chem Pert
Set type: genes differentially expressed after treatment with a drug or compound
Resource: https://clue.io/

Up-regulated or higher (23):
ADH5 AKAP8L ARHGEF6 ASS1 ATXN2L BSPRY C2CD5 C5 CALCRL CLIP1 DICER1 ERLIN1 HLTF HNRNPM HSP90B1 IGFBP1 IGHM ITGA2 NPEPL1 PTK2B SLC27A3 TMEM258 ZNF586

Down-regulated or lower (25):
- AGPAT3 (1-acylglycerol-3-phosphate O-acyltransferase 3)
- AGPAT4 (1-acylglycerol-3-phosphate O-acyltransferase 4)
- AKT1 (AKT serine/threonine kinase 1)
- AMDHD2 (amidohydrolase domain containing 2)
- APPBP2 (amyloid beta precursor protein binding protein 2)
- ASB1 (ankyrin repeat and SOCS box containing 1)
- CARMIL1 (capping protein regulator and myosin 1 linker 1)
- CASP6 (caspase 6)
- CDKN2D (cyclin dependent kinase inhibitor 2D)
- CLN3 (CLN3 lysosomal/endosomal transmembrane protein, battenin)
- COX7C (cytochrome c oxidase subunit 7C)
- GYG2 (glycogenin 2)
- HROB (homologous recombination factor with OB-fold)
- LINC00588 (long independently transcribed non-coding RNA 588)
- PTPN1 (protein tyrosine phosphatase non-receptor type 1)
- STAT5B (signal transducer and activator of transcription 5B)
- TMCO1 (transmembrane and coiled-coil domains 1)
- TMEM97 (transmembrane protein 97)
- WASF3 (WASP family member 3)
- ZNF783 (zinc finger protein 783)
- ZNF787 (zinc finger protein 787)
- ZNF79 (zinc finger protein 79)
- ZNHIT2 (zinc finger HIT-type containing 2)
- ZNHIT3 (zinc finger HIT-type containing 3)
- ZNHIT6 (zinc finger HIT-type containing 6)
